Gene set: MGS1192 Murine age24mo gastroc PGC1a KO v WT GSE52550
Species: Mus musculus
Database: Enrichr library SysMyo Muscle Gene Sets
Study: GSE52550
Set type: genes differentially expressed in disease samples or models against controls
Resource: http://sys-myo.rhcloud.com/

Down-regulated or lower (165):
1700001G11Rik Aco2 Acot13 Adk Aifm1 Akap1 Alas1 Alx4 Aspa Atg10 Atp11b Atp1b1 Atp5f1a Atp5f1b Atp5mj Atp5pf Atpaf1 Aym1 Bdh1 Ca2 Cd200 Cds1 Chchd10 Chchd3 Ciapin1
Ckmt2 Cluh Clybl Coq9 Cox10 Cox6a2 Cox6c Cox7a1 Cox7a2 Coxfa4 Crhr2 Cs Cyc1 Cyp2u1 Dhrs11 Dlat Dlst Dmac2 Dnajc27 Endog Esrra Fads6 Fdx1 Fh1 Fndc5
Fuom Ghrh Glrx Gm15239 Gm5436 Got1 Idh3a Idh3g Il15ra Inppl1 Itga3 Kcng4 Kcnn2 Lce3b Dld Lrrc38 Luzp1 Lynx1 Mcrip2 Mdh1 Mdh2 Mfn1 Micos10 Mims1 Mrpl45
Mterf2 Mtfp1 Mtres1 NCBP2-AS2 Ndufa10 Ndufa12 Ndufa8 Ndufa9 Ndufab1 Ndufaf4 Ndufaf6 Ndufb10 Ndufb5 Ndufb9 Ndufc1 Ndufc2 Ndufs1 Ndufs8 Ndufv1 Ndufv2 Nipsnap2 Nmrk2 Nrep Ogdh Oip5os1
Oplah Osbpl2 Oxct1 P2ry1 Pantr1 Pax4 Pde4a Pdha1 Pdhb Pdk2 Pdss2 Perm1 Pgap4 Phyh Plbd1 Plekhb2 Plekhh1 Ppif Prdx5 Ptges2 Ptgr2 Ptpmt1 Ptprs Pyurf Qrsl1
Rasl10b Rasl2-9 Rcan2 RP23-281H4.12 Rtn4ip1 S100a1 Sdha Sdhb Sdhc Serp2 Shroom4 Sirt3 Slc15a5 Slc25a11 Slc25a12 Slc25a15 Slc36a1os Slc41a1 Slc60a1 Smim22 Smtn Sod2 Suclg1 Thap4 Tmem25
Tnf Trak2 Trmt2b Trp53inp2 Trpc7 Tstd3 Uqcc1 Uqcr10 Uqcrc1 Uqcrc2 Uqcrfs1 Uqcrh Vegfb Vpreb3 Zfhx2
